LJP006 HCC515 24H-selumetinib-10
Homo sapiens, Enrichr library LINCS L1000 Chem Pert

Set type: genes differentially expressed after treatment with a drug or compound
Resource: https://clue.io/

Up-regulated or higher (87):
AKR1C1, AKR1C2, AMACR, ANXA4, ASPN, BBS1, BPIFA1, C5, CAPN1, CAT, CD24, CD40, CETN2, CFB, CRIP1, CTSA, CYP4B1, DDX17, DDX3Y, DEFB1, EPHX1, FXYD3, GLUL, GPNMB, H2AC6,
H2BC5, HMGCS1, HMOX1, IGHM, IGKV1-5, IGKV4-1, JUP, KCNJ16, KRT19, KRT5, LAMP2, LCN2, MSMB, MTSS1, MUC1, MXRA5, MYL9, NEAT1, NEBL, NUPR1, NXN, OLFML2A, PDZK1IP1, PERP, PHYH,
PIK3R3, PPL, PROM1, PRSS23, QPRT, RAB2A, RALGAPA1, RARRES1, RGS1, RPS4Y1, S100A7, S100A8, S100A9, S100P, SAT1, SC5D, SCNN1A, SCPEP1, SERPINF1, SLC2A10, SPON2, SQLE, SYNE2, TACSTD2, THSD7A,
TM7SF2, TNFSF10, TOX3, TPP1, TPSAB1, TSC22D3, TSPAN1, UCP2, VAT1, VTCN1, WFDC2, XBP1

Down-regulated or lower (101):
- LIG1 (DNA ligase 1)
- ASF1B (anti-silencing function 1B histone chaperone)
- TUBG1 (tubulin gamma 1)
- PSRC1 (proline and serine rich coiled-coil 1)
- NDC80 (NDC80 kinetochore complex component)
- RRM2 (ribonucleotide reductase regulatory subunit M2)
- RFC2 (replication factor C subunit 2)
- KIF14 (kinesin family member 14)
- DTL (denticleless E3 ubiquitin protein ligase adapter)
- EZH2 (enhancer of zeste 2 polycomb repressive complex 2 subunit)
- IER3 (immediate early response 3)
- DLGAP5 (DLG associated protein 5)
- BIRC5 (baculoviral IAP repeat containing 5)
- MCUB (mitochondrial calcium uniporter dominant negative subunit beta)
- CENPN (centromere protein N)
- CCNA2 (cyclin A2)
- CDK1 (cyclin dependent kinase 1)
- MCM10 (minichromosome maintenance 10 replication initiation factor)
- AURKB (aurora kinase B)
- NT5E (5'-nucleotidase ecto)
- TSPAN5 (tetraspanin 5)
- PLAC8 (placenta associated 8)
- TACC3 (transforming acidic coiled-coil containing protein 3)
- RFC3 (replication factor C subunit 3)
- CDC20 (cell division cycle 20)
- GINS2 (GINS complex subunit 2)
- PSPH (phosphoserine phosphatase)
- FEN1 (flap structure-specific endonuclease 1)
- TOP2A (DNA topoisomerase II alpha)
- PTN (pleiotrophin)
- IL13RA2 (interleukin 13 receptor subunit alpha 2)
- MTHFD1 (methylenetetrahydrofolate dehydrogenase, cyclohydrolase and formyltetrahydrofolate synthetase 1)
- POLE2 (DNA polymerase epsilon 2, accessory subunit)
- GEM (GTP binding protein overexpressed in skeletal muscle)
- SFRP1 (secreted frizzled related protein 1)
- DUSP6 (dual specificity phosphatase 6)
- BUB1 (BUB1 mitotic checkpoint serine/threonine kinase)
- ZWINT (ZW10 interacting kinetochore protein)
- ATAD2 (ATPase family AAA domain containing 2)
- PTX3 (pentraxin 3)
- HMGB2 (high mobility group box 2)
- GCH1 (GTP cyclohydrolase 1)
- SUV39H1 (SUV39H1 histone lysine methyltransferase)
- MYC (MYC proto-oncogene, bHLH transcription factor)
- FXYD5 (FXYD domain containing ion transport regulator 5)
- PNMA2 (PNMA family member 2)
- SERPINE2 (serpin family E member 2)
- ANP32E (acidic nuclear phosphoprotein 32 family member E)
- TMPO (thymopoietin)
- DONSON (DNA replication fork stabilization factor DONSON)
- PCNA (proliferating cell nuclear antigen)
- PDE4B (phosphodiesterase 4B)
- DUSP4 (dual specificity phosphatase 4)
- CDCA4 (cell division cycle associated 4)
- CDC25A (cell division cycle 25A)
- CENPA (centromere protein A)
- RTN1 (reticulon 1)
- BUB1B (BUB1 mitotic checkpoint serine/threonine kinase B)
- SHCBP1 (SHC binding and spindle associated 1)
- RFC4 (replication factor C subunit 4)
- CENPF (centromere protein F)
- TYMS (thymidylate synthetase)
- TIMELESS (timeless circadian regulator)
- CENPU (centromere protein U)
- TMEM158 (transmembrane protein 158)
- NCAPG2 (non-SMC condensin II complex subunit G2)
- HELLS (helicase, lymphoid specific)
- KIF11 (kinesin family member 11)
- YKT6 (YKT6 vesicular SNARE protein)
- PLK1 (polo like kinase 1)
- ETV5 (ETS variant transcription factor 5)
- CCL2 (C-C motif chemokine ligand 2)
- PTPN12 (protein tyrosine phosphatase non-receptor type 12)
- GLIPR1 (GLI pathogenesis related 1)
- ETV1 (ETS variant transcription factor 1)
- CCNB1 (cyclin B1)
- MCM3 (minichromosome maintenance complex component 3)
- UBE2S (ubiquitin conjugating enzyme E2 S)
- KIF4A (kinesin family member 4A)
- KIF18B (kinesin family member 18B)
- TRIP13 (thyroid hormone receptor interactor 13)
- CDC6 (cell division cycle 6)
- CENPE (centromere protein E)
- RRM1 (ribonucleotide reductase catalytic subunit M1)
- ASPM (assembly factor for spindle microtubules)
- NCAPG (non-SMC condensin I complex subunit G)
- NFIB (nuclear factor I B)
- CSRP1 (cysteine and glycine rich protein 1)
- CKLF (chemokine like factor)
- GINS1 (GINS complex subunit 1)
- DPYSL2 (dihydropyrimidinase like 2)
- PLAT (plasminogen activator, tissue type)
- DHFR (dihydrofolate reductase)
- TPX2 (TPX2 microtubule nucleation factor)
- MELK (maternal embryonic leucine zipper kinase)
- CEP55 (centrosomal protein 55)
- USP1 (ubiquitin specific peptidase 1)
- IFI16 (interferon gamma inducible protein 16)
- MAD2L1 (mitotic arrest deficient 2 like 1)
- MCM4 (minichromosome maintenance complex component 4)
- SYNM (synemin)
